# PIM3 knockdown 96h A549

Organism: Homo sapiens
Source: Enrichr library L1000 Kinase and GPCR Perturbations
Set type: genes differentially expressed after knockdown, knockout, mutation or overexpression of the named gene
Resource: https://clue.io/

Up-regulated or higher (300):
ABCA1, ABL2, ACADL, ACTMAP, ADAM11, ADAM3A, ADCY1, ADRA1A, AGTR2, ALX3, ANGPTL4, ANK2, ANKMY1, APBB3, APEX2, AR, ARAP3, ARL3, ASXL1, ATP1A3, B3GALT1, BMP10, BMP8B, BRME1, BRSK2,
C19orf73, CABP2, CACNB4, CARS1, CATSPERG, CBFA2T3, CBLL1, CBX2, CBX3, CCDC57, CCR3, CD300A, CD84, CDADC1, CDH11, CDHR1, CDHR5, CDK20, CEP162, CEP295, CFL1, CHAD, CLEC2D, CLSPN, COQ8B,
CPLX2, CPT2, CRACDL, CROCCP3, CRYBB2, CSPG4, CTAGE11P, CYLC1, CYP2C19, DBP, DCAF10, DDR1-DT, DNAH9, DUSP22, DUX4L8, DYRK2, EDA, EFHC2, EFNB1, ELOB, EMSY, EPCIP, ETV2, EWSR1, EXOC1,
FAM120C, FAM131B, FAM186A, FBXW4, FCN3, FLJ21369, FOXE3, FRMD1, FRYL, GABRB2, GALE, GCKR, GEMIN8, GK2, GMFB, GML, GNB1L, GNL3LP1, GNRH1, GPR19, GPR63, GRIA4, GRID2, GRIK1, GRIK2,
GRIN2B, GRIP1, GSTT4, GTPBP1, GTPBP3, H1-5, H2BC17, H3C7, H4C1, H4C13, HABP4, HCAR3, HES2, HESX1, HIGD1B, HNRNPM, HRH4, HS6ST1, HTN1, ICAM4, IFNA14, IL17A, IL25, IL9R, INSL5,
IVD, JPH2, KATNB1, KCNB2, KCND2, KCNF1, KDM4D, KIF16B, KIF24, KIF3B, KIR2DL4, KIR2DS2, KIR2DS3, KIR3DL1, KISS1, KLHL1, KLHL11, KLHL12, KRT31, LARGE1, LILRP2, LINC00474, LOC100506162, LOC220077, LPAL2,
LPAR4, LRIT1, LRP1B, LRP5, LRRC37BP1, LRRC40, LZTS1, MAB21L1, MAGEL2, MAML1, MAPK6, MBTD1, MC2R, MC3R, MGC12488, MGC13053, MIER2, MINAR1, MINDY2, MIR622, MSANTD2, MSL2, MSTN, MTRF1L, MYCT1,
MYO1C, MYO3A, NABP1, NDOR1, NDUFAF3, NEB, NIN, NPAP1, NR1H3, NSD3, OPRK1, OR10H2, OR1D2, OR1E1, OR2J2, OR3A1, OR7C2, OR7E24, OXSR1, P2RX3, P3H4, PAX3, PCNX2, PDE11A, PDHA2,
PGAP1, PGR, PMCHL1, PNMT, POLI, PPA1, PPBPP2, PPIA, PPIEL, PPP1R2C, PPP1R37, PRKD1, PRKDC, PRKN, PRR5L, PSG1, PSG2, PSMA5, PSMC6, PTPRB, PYGO1, R3HCC1L, RAB40A, RAD23A, RAP1A,
RASSF2, RAVER2, RBM12B-AS1, RBMXL2, RIOK2, RLF, RNF19B, RNGTT, RO60, RPGRIP1, RPL13, RPL30, RPS3, RPS6KB1, RPS8, S1PR5, SCN5A, SDC2, SEC13, SEPTIN6, SHANK1, SLC1A6, SLC35D2, SLC6A9, SLITRK2,
SMCP, SOX14, SOX30, SOX4, SPAM1, SPRYD7, STAG3L4, STRADA, SYNE2, SYNGR4, TAF1B, TARS2, TAS2R8, TAX1BP1, TBC1D2B, TBR1, TEP1, THAP3, THPO, TMEM176B, TNNI3K, TNP2, TPT1, TRAPPC6A, TROAP,
TSBP1, TTC22, TTLL5, TWIST1, UBA3, UBE2V2, UBTD1, USP53, VPS26A, VPS41, VPS50, WARS1, WDR41, WRNIP1, XPNPEP1, YBX1, ZC2HC1C, ZC3H7B, ZIC3, ZMAT4, ZNF132, ZNF141, ZNF271P, ZNF345, ZNF484

Down-regulated or lower (300):
BTD, PNPLA6, NDUFS7, FAM182A, PKDREJ, MYL10, LRCH4, DCC, LMTK2, KCNJ6, RET, PSPN, CORO1C, BEGAIN, TRIM17, KLC2, SEC14L2, BBOX1, TIMELESS, C11orf58, MSH6, CDH15, KSR1, PRRG1, NPTX2,
DPM2, DTYMK, RBM12B, LRAT, ARHGEF2, HAAO, P4HA2, ME3, MIPEP, SRRT, INPP5K, SLC25A40, RPN1, FAM76A, RPS29, ZC4H2, RSPH6A, EVPL, CACNB2, PEX3, GCFC2, TP53BP2, TNFRSF1B, RRS1, HCN4,
HDAC4, SH3BP5, SDR39U1, UBAC1, STAT2, MYO6, NALF1, KLHL36, PALB2, ABCB6, IL17RC, SH3BP4, MTMR14, APBA1, CMKLR1, LCE2B, CRY2, FOXN1, DNAJB12, PEX6, SLC35F6, EFS, PPP5C, S100A3, SOX15,
INPPL1, RNF126P1, KCNAB3, NEURL1, RAB14, IL36RN, ZMIZ2, MBTPS2, PEX16, ZNF32, IDS, SH3YL1, DUX1, AIRE, GPATCH3, BSN, MPO, PTBP1, CCL27, FBXO21, DOCK10, COX6B1, PROSER1, GRK2, LIMK1,
SIPA1L3, MCM10, TREM1, CDK5RAP2, FRS3, GTF3C2, DENND1C, R3HCC1, STUM, CSF1R, MYOC, VPS37B, RORB, TRPA1, PIGK, SLC22A2, KRT9, NF2, UBOX5, DLG5, KIFBP, PRDM1, LUC7L, PIN1P1, WDR3,
MRPL28, SOX10, TUSC2, IL36A, CACNA2D1, SYNCRIP, SPART, DDX46, RAB36, UQCRC1, ABR, REV1, RXRB, MAPRE3, CHST3, B4GALT4, CLCNKB, ACVR2A, TP53TG5, PART1, ASCC1, GP1BB, FXYD1, PROP1, OR52A1,
CCDC22, ARGLU1, GMEB1, MFSD12, ADRB2, POLR3F, CACNA1B, RNF8, HIPK3, SFMBT1, ADCK2, CCL20, EYA3, MYL4, MFN2, ALS2CL, GJA5, SLC9A5, NCAPH, TOP3A, LLGL2, TAT, MFAP3, SH3GL1, RALGAPB,
KPNA3, CFAP74, SLC12A3, PAICS, PAMR1, HIKESHI, GLIPR1, TUB, M6PR, PPIH, GATB, SH2B1, CFAP69, GPR107, HSD17B10, LINC02249, SETD4, KIAA0586, LOC79999, TMT1A, IGH, VSIG10, DYNC1LI1, ITPA, DLG3,
CLCN7, LSM3, TOM1, PDCD1, ASF1B, GMIP, RUNX2, KAT5, TEAD3, CDX1, AQP6, LORICRIN, PCNT, XPO4, INPP5J, NOS1, RAB40C, ATP5MC1, GEMIN2, ARL8B, CPLANE2, COX7C, CREBL2, PLSCR1, TBC1D5,
HOXC5, IQCC, SERPINB7, CLINT1, RUSC1, BORCS6, PIM1, CCT4, RNF38, NRBF2, PTPRT, LOC100129648, DNAJB5, ABCG4, G6PD, CLDN9, TMEM208, UPK1A, KYNU, IARS2, PTPRN, HOXB3, EDF1, CLASP1, PRDM16,
SLC44A1, PIAS4, KRT4, MKI67, THADA, CACTIN, TCF20, PDZD8, C2orf42, RHPN1-AS1, RTEL1, SMO, TIA1, GDF2, TOP6BL, DDB2, JAG1, PDE8A, ANKFY1, C14orf132, TNFRSF11B, VGF, CLPX, NUBP2, NOCT,
ITGA10, AP1G2, FUZ, NRSN2, ACP6, SIM1, RAF1, STOML2, GDE1, WDR83OS, KCNQ4, PIK3CB, SLC2A4, CCDC85C, DGKZ, HR, DTX2, GOLGB1, CEBPE, ZC3H3, PRKCA, CALCOCO1, KIF5A, ADAMTS7, RPN2
